Comprehensive Signatures Cesarean-Born Infants GSE125421 1
Homo sapiens, Enrichr library RNAseq Automatic GEO Signatures Human

Study: GSE125421
Set type: genes differentially expressed between conditions of a GEO RNA-seq study

Up-regulated or higher (250):
AC004985.12, AC006449.1, AC006449.2, AC068134.10, AC079325.6, AC243756.1, ACTG1P17, ACVRL1, ACYP1, ADAMTSL2, AGAP12P, AL161905.1, AL513523.1, AL513523.2, ALDOC, ALKBH2, APOE, APOL2, APOL3, ARHGAP8, ARHGEF33, ATXN10, AURKC, BAALC, BYSL,
BZW2, C10orf67, C14orf93, C1QTNF4, C3, CABP7, CALR, CCDC106, CCL3L3, CCL4L2, CCT6B, CD34, CD83, CDKN2A, CENPS, CERKL, CH17-5A7.1, CH17-8C20.5, CHRM3, CHRNE, CKB, CLDN10, CLEC12A, COA6, COL6A1,
CPLX3, CSTPP1, CTD-2369P2.10, CTD-2369P2.12, CTD-2575K13.6, CTSL, CYP4F35P, DLL1, DNAJC30, DNASE1L3, DND1, DNPH1, DNTT, EBNA1BP2, EGR2, EIPR1, ENHO, EPN2, EPX, FABP5, FADS2, FAM156B, FAM53A, FBXO4, FBXW9,
FGFRL1, FLYWCH2, FMO4, FNDC11, FRG1BP, FRG1CP, GCAT, GCSH, GGCT, GPSM1, GSTM1, GSTM2, HAUS4, HES4, HESX1, HLA-DOA, HOXA9, HPCAL4, HPF1, HTATSF1, IGHG1, IGLL1, IGLV1-47, IGLV2-18, IGLV3-16,
IGLV4-69, IL1B, IL36A, IMMP2L, INSIG1, IQSEC3, IRF4, ISOC2, ITGB4, IZUMO4, JMJD4, KCNK17, KCNMB4, KREMEN2, KRT10, KRT17P1, LAS1L, LEFTY1, LGALS3BP, LGMN, LRRC70, LSS, LTB, LTV1, LYPLAL1,
LYRM4, LYSMD2, LZTS1, MAOB, MAP4K1, MAPK11, MARCKSL1, MOXD1, MRPL1, MRPL23, MRPS35, MZB1, NBDY, NFIB, NFKB2, NFS1, NOD1, NPIPA3, NPIPP1, NPR3, NR4A1, NSA2, NSDHL, NUDT9, OCIAD2,
ONECUT3, ORC5, P3H3, PARM1, PDCL3, PEBP1, PHGDH, PIM2, PLCD3, PLCD4, PLPP1, PMP22, PPA1, PPCDC, PPM1J, PRG2, PRR36, PRSS21, PRSS33, PRSS57, PTP4A2P2, PTP4A3, PTPRN2, PYCR1, PYURF,
RASD1, RASL10A, RCN1P2, REC8, RELB, RET, RP11-168A11.4, RP11-266K4.1, RP11-298I3.5, RP11-326A19.5, RP11-371A22.1, RP11-673D15.9, RP11-73M18.2, RP4-635E18.9, RP5-1056L3.3, RPL23AP47, RPL26P19, RPP25, RUBCNL, S1PR2, SAMD10, SCO2, SDF2L1, SHANK3, SLC16A11,
SLC41A2, SLC4A3, SMIM24, SMPDL3B, SMYD5, SNRPB2, SNX20, SORBS3, SOX8, SPIN2B, SPINK2, SPON1, SSB, SSBP3, SSRP1, STARD10, SVOPL, SYNGR1, TFB2M, TFPI2, TGM3, TIMM10, TLE6, TMEM230, TMEM74B,
TNFRSF18, TNFRSF21, TNFRSF6B, TRBV12-3, TRBV5-4, TTC4, TUBB3, TUSC1, TUSC3, UBE2L6, UPK3A, UPK3BL1, UQCC5, VASH2, VPREB1, WFS1, WNT10A, WWC1, XXBAC-BPG32J3.20, YEATS4, ZBTB46, ZCRB1, ZNF502, ZNF593, ZNG1E

Down-regulated or lower (250):
ABC13-47488600E17.1, ABHD5, AC024560.3, AC125232.1, AC141586.5, AC240274.1, ACAD8, ACBD7, ACER1, ACVR1B, ADAT1, ADCY9, AGAP9, AL078584.1, AL109923.1, ALG10, ALG11, ALOX15B, AMPH, ANKRD44, ANKS1A, APC2, APH1B, ARFGEF1, ARSG,
ASPH, ASTN2, ATCAY, ATF7, ATP9A, AZIN1, B3GLCT, BAIAP3, BTBD7, BTBD8, C5orf58, C7orf25, CCDC171, CCDC80, CCND3, CD163, CDK5R1, CEMIP, CICP4, CLEC4E, CLEC6A, COL28A1, CPD, CPED1, CPM,
CPT1A, CRISPLD2, CRX, CSGALNACT2, CTD-2370N5.3, DDIT4, DISC1, DPY19L1, DPY19L2P2, DSTYK, ECPAS, EEF1DP3, ENPP4, ERCC6, ERICH6, FADS6, FAM151B, FAM221A, FBN2, FBXO42, FBXW2, FGD4, FKBP5, FLT3, FOXN2,
GALNT2, GCOM1, GFOD1, GGCX, GGNBP2, GKN2, GOLGA8K, GOSR2, GPER1, GPR132, GRAMD2B, GSR, GUCY2C, H6PD, HAL, HEATR6, HGF, HIPK2, HK2, HKDC1, HSD17B2, HTN1, HUS1, IGSF9B, INTU,
IRAK3, IRS2, ITGA10, ITIH3, KATNAL1, KBTBD6, KBTBD7, KCNC4, KCNE1, KIAA0319L, KIAA1958, KIF27, KIR2DL4, KLF9, KLHL27, KLHL8, KRT8P33, LCA5L, LINC00674, LINC01347, LMBR1, LONRF3, LY75-CD302, MACIR, MADD,
MAGI2, MAML3, MAP2K6, MAP3K3, MAVS, MBTPS2, MGAT5, MINDY2, MISFA, NBEAL1, NDST1, NETO2, NHS, NKPD1, NME9, NUDT16, OR52K3P, OR7D2, OTULIN, PCSK5, PDK4, PDZD8, PECR, PGM5, PGS1,
PIK3R5, PLAAT3, PLCB1, PLS1, PLXNA4, POGK, POLG2, POU5F2, PPM1L, PPT2-EGFL8, RAB39B, RASEF, RASSF4, RBM6, RCHY1, RELL1, RGP1, RNF144B, RP11-1264N5.1, RP11-206L10.8, RP11-262H14.5, RP11-288H12.3, RP11-382A20.3, RP11-403I13.10, RP11-411B6.6,
RP11-463D19.2, RP11-480I12.9, RP11-497H16.5, RP11-497H16.7, RP11-49K24.6, RP11-848G14.2, RP4-614O4.11, RP5-966M1.6, RPS10-NUDT3, SAP30, SCAND2P, SCAPER, SCGB3A2, SCUBE3, SDC2, SERAC1, SESN1, SFMBT1, SFXN1, SGMS2, SH3PXD2B, SLC17A5, SLC31A2, SLC5A9, SLC67A2,
SLC7A10, SLC9A6, SMAP2, SMG1P4, SMG5, SMPD4P1, SNTB2, SPIDR, SPR, SPRY3, SPTLC2, SRGAP1, SS18L1, ST6GALNAC3, STIMATE, STIMATE-MUSTN1, STS, SYNE1, SYT2, TAF5, TAF8, TANC2, TCP11L1, TEX2, TGFBR1,
TJP2, TM6SF1, TMEM220, TMEM37, TMIGD3, TMPPE, TNFSF8, TP53TG5, TPST1, TRIM35, TSC22D3, TSPAN14, UGGT1, USP31, VSIG4, WDR47, XKR5, ZBED6, ZBTB16, ZDHHC11, ZNF417, ZNF556, ZNF697, ZNF699, ZNF81
